Organism: Homo sapiens
Source: Enrichr library Proteomics Drug Atlas 2023
Set type: proteins whose abundance changes after treatment with a compound
Resource: https://www.nature.com/articles/s41587-022-01539-0

Up-regulated or higher (145):
GJC1 ARHGAP45 ADGRG1 SREBF1 RETSAT GTF2A1 PPM1L ABAT UBE2B SMCR8 SRD5A3 TTC8 HERPUD1 S100A6 SCYL3 OTUD5 RPLP1 SEMA6B CTDNEP1 SAYSD1 ZNF799 HMOX1 USP37 COMMD6 HEMK2
RGS19 IFIH1 MCL1 FAR1 ABTB2 TPM1 ATG2B MAP2K5 PHF12 TCIRG1 BLOC1S2 MTX2 S100A2 STMN1 DCAF5 CCDC170 NMNAT3 CUTA CRTC3 ZNF618 AAMDC MED8 ADIRF PPP1R2B HGH1
TWSG1 SLC7A11 TASP1 IFIT3 PACRGL EXT1 HELB PIH1D1 MYCBP GID8 ATP6V0D1 UBE2J2 TESC LGALS1 FAM161A PFDN4 COPZ1 RETREG2 GPAT4 ATP6V1F RNF13 CD320 FTL TRAIP AK2
LENG9 ABHD2 TOPBP1 NES SGSH VHL CST6 NOMO1 FOXJ2 ERO1B PFDN6 UBE2NL PLEKHN1 FGFR1OP2 COL12A1 DIRAS1 SQLE ALMS1 MPV17L2 CCDC97 SLC19A2 PDRG1 ALAS1 RNF146 HINT3
ATXN7L3B MXRA7 ZWINT HCFC2 FDFT1 ABHD3 TCP11L1 BID DCAKD FNTB CRTC1 RBPJL CYP51A1 HMGCR PCBD1 JPT1 COPS8 KLK6 AAGAB PRELID1 UBE2G2 SLC35A3 SASH1 TTYH2 COPS4
BANF1 DESI1 NDUFAB1 PJA1 CASP9 ARHGAP23 TSTD1 PAIP2 NEMP1 UQCRH RTL8C HEBP1 PGLS ORMDL1 SETD5 MMACHC IGFBP2 RFX5 PSIP1 SLC25A44

Down-regulated or lower (142):
- ABHD5 (abhydrolase domain containing 5, lysophosphatidic acid acyltransferase)
- ACTBL2 (actin beta like 2)
- ACVR1B (activin A receptor type 1B)
- ADCY9 (adenylate cyclase 9)
- ALG11 (ALG11 alpha-1,2-mannosyltransferase)
- ARB2A (ARB2 cotranscriptional regulator A)
- AREL1 (apoptosis resistant E3 ubiquitin protein ligase 1)
- ARHGDIB (Rho GDP dissociation inhibitor beta)
- ARL15 (ARF like GTPase 15)
- AXL (AXL receptor tyrosine kinase)
- B3GALNT1 (beta-1,3-N-acetylgalactosaminyltransferase 1 (Globoside blood group))
- BBS4 (Bardet-Biedl syndrome 4)
- BDH1 (3-hydroxybutyrate dehydrogenase 1)
- BDNF (brain derived neurotrophic factor)
- BET1 (Bet1 golgi vesicular membrane trafficking protein)
- BET1L (Bet1 golgi vesicular membrane trafficking protein like)
- BTBD3 (BTB domain containing 3)
- CARD19 (caspase recruitment domain family member 19)
- CBY1 (chibby 1, beta catenin antagonist)
- CCDC82 (coiled-coil domain containing 82)
- CCDC9B (coiled-coil domain containing 9B)
- CDA (cytidine deaminase)
- CELSR3 (cadherin EGF LAG seven-pass G-type receptor 3)
- CGNL1 (cingulin like 1)
- CMC4 (C-X9-C motif containing 4)
- CMTM6 (CKLF like MARVEL transmembrane domain containing 6)
- CPA4 (carboxypeptidase A4)
- DAAM1 (dishevelled associated activator of morphogenesis 1)
- DENND3 (DENN domain containing 3)
- DGKH (diacylglycerol kinase eta)
- DNAH5 (dynein axonemal heavy chain 5)
- E4F1 (E4F transcription factor 1)
- ENO1 (enolase 1)
- EPB41L5 (erythrocyte membrane protein band 4.1 like 5)
- ESCO1 (establishment of sister chromatid cohesion N-acetyltransferase 1)
- ESYT2 (extended synaptotagmin 2)
- F3 (coagulation factor III, tissue factor)
- FAM199X (family with sequence similarity 199, X-linked)
- FBXO46 (F-box protein 46)
- FCHO1 (FCH and mu domain containing endocytic adaptor 1)
- FUNDC1 (FUN14 domain containing 1)
- FUNDC2 (FUN14 domain containing 2)
- GATD1 (glutamine amidotransferase class 1 domain containing 1)
- GEN1 (GEN1 structure-specific endonuclease)
- GRHL1 (grainyhead like transcription factor 1)
- HBA1 (hemoglobin subunit alpha 1)
- HMGCS1 (3-hydroxy-3-methylglutaryl-CoA synthase 1)
- HSDL1 (hydroxysteroid dehydrogenase like 1)
- ICOSLG (inducible T cell costimulator ligand)
- KDELR1 (KDEL endoplasmic reticulum protein retention receptor 1)
- KIAA0825 (KIAA0825)
- KLHDC2 (kelch domain containing 2)
- KMT2B (lysine methyltransferase 2B)
- KSR2 (kinase suppressor of ras 2)
- LARGE2 (LARGE xylosyl- and glucuronyltransferase 2)
- LMAN2 (lectin, mannose binding 2)
- LYRM1 (LYR motif containing 1)
- MAFF (MAF bZIP transcription factor F)
- MCFD2 (multiple coagulation factor deficiency 2, ER cargo receptor complex subunit)
- MED13 (mediator complex subunit 13)
- MFSD6 (major facilitator superfamily domain containing 6)
- MPC2 (mitochondrial pyruvate carrier 2)
- MRPL35 (mitochondrial ribosomal protein L35)
- MRPS26 (mitochondrial ribosomal protein S26)
- MSL3 (MSL complex subunit 3)
- MTA1 (metastasis associated 1)
- MTCH2 (mitochondrial carrier 2)
- MTFR2 (mitochondrial fission regulator 2)
- NCOR1 (nuclear receptor corepressor 1)
- NIPA1 (NIPA magnesium transporter 1)
- NLRC3 (NLR family CARD domain containing 3)
- NNT (nicotinamide nucleotide transhydrogenase)
- OSBPL7 (oxysterol binding protein like 7)
- PARP9 (poly(ADP-ribose) polymerase family member 9)
- PDE6D (phosphodiesterase 6D)
- PDE8A (phosphodiesterase 8A)
- PEX5 (peroxisomal biogenesis factor 5)
- PKD2 (polycystin 2, transient receptor potential cation channel)
- PLIN2 (perilipin 2)
- PMS1 (PMS1 homolog 1, mismatch repair system component)
- PNPLA2 (patatin like domain 2, triacylglycerol lipase)
- PPHLN1 (periphilin 1)
- PPTC7 (protein phosphatase targeting COQ7)
- PRKRIP1 (PRKR interacting protein 1)
- PRMT6 (protein arginine methyltransferase 6)
- PRR36 (proline rich 36)
- PTP4A2 (protein tyrosine phosphatase 4A2)
- RBM4B (RNA binding motif protein 4B)
- RNASEL (ribonuclease L)
- RNF145 (ring finger protein 145)
- RPS26 (ribosomal protein S26)
- RUNX1 (RUNX family transcription factor 1)
- SAP30L (SAP30 like)
- SARAF (store-operated calcium entry associated regulatory factor)
- SAXO6 (stabilizer of axonemal microtubules 6)
- SDCCAG8 (SHH signaling and ciliogenesis regulator SDCCAG8)
- SEPTIN7 (septin 7)
- SGMS1 (sphingomyelin synthase 1)
- SLC25A26 (solute carrier family 25 member 26)
- SLC29A2 (solute carrier family 29 member 2)
- SLC2A3 (solute carrier family 2 member 3)
- SLC39A14 (solute carrier family 39 member 14)
- SLC41A3 (solute carrier family 41 member 3)
- SNX15 (sorting nexin 15)
- SP110 (SP110 nuclear body protein)
- SPATA2 (spermatogenesis associated 2)
- SPPL2B (signal peptide peptidase like 2B)
- SRPX (sushi repeat containing protein X-linked)
- STRIP2 (striatin interacting protein 2)
- SUSD2 (sushi domain containing 2)
- TACSTD2 (tumor associated calcium signal transducer 2)
- TAF8 (TATA-box binding protein associated factor 8)
- TDRKH (tudor and KH domain containing)
- TEC (tec protein tyrosine kinase)
- TGDS (TDP-glucose 4,6-dehydratase)
- TGOLN2 (trans-golgi network protein 2)
- THEMIS2 (thymocyte selection associated family member 2)
- TMBIM6 (transmembrane BAX inhibitor motif containing 6)
- TMC4 (transmembrane channel like 4)
- TMEM11 (transmembrane protein 11)
- TMEM120B (transmembrane protein 120B)
- TMEM14C (transmembrane protein 14C)
- TMEM186 (transmembrane protein 186)
- TMLHE (trimethyllysine hydroxylase, epsilon)
- TNFRSF21 (TNF receptor superfamily member 21)
- TNFSF9 (TNF superfamily member 9)
- TOMM40L (translocase of outer mitochondrial membrane 40 like)
- TRERF1 (transcriptional regulating factor 1)
- TROAP (trophinin associated protein)
- TTC9C (tetratricopeptide repeat domain 9C)
- TUSC2 (tumor suppressor 2, mitochondrial calcium regulator)
- TYSND1 (trypsin like peroxisomal matrix peptidase 1)
- UBE2W (ubiquitin conjugating enzyme E2 W)
- UGCG (UDP-glucose ceramide glucosyltransferase)
- ULK1 (unc-51 like autophagy activating kinase 1)
- VCAN (versican)
- ZFAND6 (zinc finger AN1-type containing 6)
- ZFP36L1 (ZFP36 like 1 zinc finger CCCH-type)
- ZFP90 (ZFP90 zinc finger protein)
- ZNF275 (zinc finger protein 275)
- ZNF440 (zinc finger protein 440)
- ZNF483 (zinc finger protein 483)

Set: Ko143
